# Dexamethasone_Hs 766T

Organism: Homo sapiens
Source: Harmonizome dataset Tahoe Therapeutics Tahoe 100M Perturbation Atlas
Set type: drug perturbation
Association: gene-drug perturbation associations by differential expression of gene following drug perturbation
Measurement: gene expression by RNA-seq

Dexamethasone perturbation in Hs 766T cell line (Tahoe Therapeutics)

Increased expression (100):
- FKBP5 (FKBP prolyl isomerase 5)
- TXNIP (thioredoxin interacting protein)
- KRT6A (keratin 6A)
- ZMYND8 (zinc finger MYND-type containing 8)
- ESYT2 (extended synaptotagmin 2)
- ANXA1 (annexin A1)
- NAMPT (nicotinamide phosphoribosyltransferase)
- MT1X (metallothionein 1X)
- BIRC3 (baculoviral IAP repeat containing 3)
- PHLDB2 (pleckstrin homology like domain family B member 2)
- EZR (ezrin)
- SERPINE1 (serpin family E member 1)
- AKAP13 (A-kinase anchoring protein 13)
- CAPRIN2 (caprin family member 2)
- HMGA2 (high mobility group AT-hook 2)
- IGF2 (insulin like growth factor 2)
- ZFP36L1 (ZFP36 like 1 zinc finger CCCH-type)
- POTEF (POTE ankyrin domain family member F)
- ATP1A4 (ATPase Na+/K+ transporting subunit alpha 4)
- VCL (vinculin)
- GLUL (glutamate-ammonia ligase)
- GPRC5A (G protein-coupled receptor class C group 5 member A)
- ZFHX3 (zinc finger homeobox 3)
- NDRG1 (N-myc downstream regulated 1)
- EPS8 (EGFR pathway substrate 8, signaling adaptor)
- FOXN2 (forkhead box N2)
- MCL1 (MCL1 apoptosis regulator, BCL2 family member)
- ERGIC1 (endoplasmic reticulum-golgi intermediate compartment 1)
- LAMB1 (laminin subunit beta 1)
- ALCAM (activated leukocyte cell adhesion molecule)
- FGD4 (FYVE, RhoGEF and PH domain containing 4)
- PID1 (phosphotyrosine interaction domain containing 1)
- CDKL5 (cyclin dependent kinase like 5)
- ERRFI1 (ERBB receptor feedback inhibitor 1)
- PHF20 (PHD finger protein 20)
- AHNAK (AHNAK nucleoprotein)
- PTPN12 (protein tyrosine phosphatase non-receptor type 12)
- RPS6KA5 (ribosomal protein S6 kinase A5)
- ATP2B4 (ATPase plasma membrane Ca2+ transporting 4)
- GRID1 (glutamate ionotropic receptor delta type subunit 1)
- WASF2 (WASP family member 2)
- IRS2 (insulin receptor substrate 2)
- EGR1 (early growth response 1)
- CLU (clusterin)
- AFAP1L1 (actin filament associated protein 1 like 1)
- ABLIM3 (actin binding LIM protein family member 3)
- TES (testin LIM domain protein)
- ZHX3 (zinc fingers and homeoboxes 3)
- KLF6 (KLF transcription factor 6)
- EFNA5 (ephrin A5)
- CAP1 (cyclase associated actin cytoskeleton regulatory protein 1)
- DDIT4 (DNA damage inducible transcript 4)
- UBE2E2 (ubiquitin conjugating enzyme E2 E2)
- RBM39 (RNA binding motif protein 39)
- NCOA3 (nuclear receptor coactivator 3)
- MAP1LC3B (microtubule associated protein 1 light chain 3 beta)
- FOS (Fos proto-oncogene, AP-1 transcription factor subunit)
- TMEM165 (transmembrane protein 165)
- KLF9 (KLF transcription factor 9)
- ZC3H12C (zinc finger CCCH-type containing 12C)
- EMP1 (epithelial membrane protein 1)
- FBXO11 (F-box protein 11)
- WNK1 (WNK lysine deficient protein kinase 1)
- SCNN1A (sodium channel epithelial 1 subunit alpha)
- TOP2A (DNA topoisomerase II alpha)
- CAVIN2 (caveolae associated protein 2)
- APLP2 (amyloid beta precursor like protein 2)
- ACSL3 (acyl-CoA synthetase long chain family member 3)
- JPH2 (junctophilin 2)
- HIVEP2 (HIVEP zinc finger 2)
- TBC1D8 (TBC1 domain family member 8)
- ZBTB38 (zinc finger and BTB domain containing 38)
- PTPN14 (protein tyrosine phosphatase non-receptor type 14)
- PACSIN2 (protein kinase C and casein kinase substrate in neurons 2)
- SOD2 (superoxide dismutase 2)
- NRCAM (neuronal cell adhesion molecule)
- WEE1 (WEE1 G2 checkpoint kinase)
- OGA (O-GlcNAcase)
- IL6ST (interleukin 6 cytokine family signal transducer)
- HIPK2 (homeodomain interacting protein kinase 2)
- CUL4B (cullin 4B)
- CLMB (calcimembrin)
- KRT17 (keratin 17)
- DOCK5 (dedicator of cytokinesis 5)
- BIRC2 (baculoviral IAP repeat containing 2)
- JARID2 (jumonji and AT-rich interaction domain containing 2)
- MT2A (metallothionein 2A)
- TANC2 (tetratricopeptide repeat, ankyrin repeat and coiled-coil containing 2)
- CSNK1A1 (casein kinase 1 alpha 1)
- LOC102724023 (glutamine amidotransferase class 1 domain containing 3B)
- YAP1 (Yes1 associated transcriptional regulator)
- SLC39A14 (solute carrier family 39 member 14)
- PKP2 (plakophilin 2)
- UBE2E1 (ubiquitin conjugating enzyme E2 E1)
- SIPA1L1 (signal induced proliferation associated 1 like 1)
- CDKN2A (cyclin dependent kinase inhibitor 2A)
- ABHD2 (abhydrolase domain containing 2, acylglycerol lipase)
- ZBTB43 (zinc finger and BTB domain containing 43)
- MLKL (mixed lineage kinase domain like pseudokinase)
- MYO1B (myosin IB)

Decreased expression (100):
- IL1RAPL1 (interleukin 1 receptor accessory protein like 1)
- TIMP3 (TIMP metallopeptidase inhibitor 3)
- CD55 (CD55 molecule (Cromer blood group))
- CD44 (CD44 molecule (IN blood group))
- ADAMTS16 (ADAM metallopeptidase with thrombospondin type 1 motif 16)
- ST3GAL6 (ST3 beta-galactoside alpha-2,3-sialyltransferase 6)
- ASPH (aspartate beta-hydroxylase)
- SLC35F3 (solute carrier family 35 member F3)
- MEF2A (myocyte enhancer factor 2A)
- HSP90B1 (heat shock protein 90 beta family member 1)
- EXT1 (exostosin glycosyltransferase 1)
- GAPDH (glyceraldehyde-3-phosphate dehydrogenase)
- LOC112694756 (uncharaterized LOC112694756)
- AOPEP (aminopeptidase O (putative))
- DPYD (dihydropyrimidine dehydrogenase)
- GRB10 (growth factor receptor bound protein 10)
- HSPG2 (heparan sulfate proteoglycan 2)
- CEMIP (cell migration inducing hyaluronidase 1)
- PALM2AKAP2 (PALM2 and AKAP2 fusion)
- KIAA1217 (KIAA1217)
- NRG1 (neuregulin 1)
- HSPA5 (heat shock protein family A (Hsp70) member 5)
- KCNMA1 (potassium calcium-activated channel subfamily M alpha 1)
- PTMA (prothymosin alpha)
- RPS8 (ribosomal protein S8)
- SULF1 (sulfatase 1)
- FOXO1 (forkhead box O1)
- HIVEP3 (HIVEP zinc finger 3)
- MECOM (MDS1 and EVI1 complex locus)
- TMSB4X (thymosin beta 4 X-linked)
- RPLP2 (ribosomal protein lateral stalk subunit P2)
- RPS6 (ribosomal protein S6)
- ITGA6 (integrin subunit alpha 6)
- PODXL (podocalyxin like)
- SLC5A3 (solute carrier family 5 member 3)
- MTSS1 (MTSS I-BAR domain containing 1)
- NRIP1 (nuclear receptor interacting protein 1)
- DOK5 (docking protein 5)
- NFAT5 (nuclear factor of activated T cells 5)
- RAI14 (retinoic acid induced 14)
- SAMD9 (sterile alpha motif domain containing 9)
- RPLP1 (ribosomal protein lateral stalk subunit P1)
- GNAS (GNAS complex locus)
- TPT1 (tumor protein, translationally-controlled 1)
- ZC3HAV1 (zinc finger CCCH-type containing, antiviral 1)
- DST (dystonin)
- EPB41L1 (erythrocyte membrane protein band 4.1 like 1)
- RPL23 (ribosomal protein L23)
- RPL11 (ribosomal protein L11)
- B2M (beta-2-microglobulin)
- RPS21 (ribosomal protein S21)
- FLNB (filamin B)
- FTH1 (ferritin heavy chain 1)
- MYOF (myoferlin)
- MACF1 (microtubule actin crosslinking factor 1)
- SMAD3 (SMAD family member 3)
- FUT8 (fucosyltransferase 8)
- MYO10 (myosin X)
- RIGI (RNA sensor RIG-I)
- DDX60L (DExD/H-box 60 like)
- BMAL2 (basic helix-loop-helix ARNT like 2)
- PLEC (plectin)
- RPL26 (ribosomal protein L26)
- BLCAP (BLCAP apoptosis inducing factor)
- CANX (calnexin)
- KCNK1 (potassium two pore domain channel subfamily K member 1)
- ARHGAP21 (Rho GTPase activating protein 21)
- SULF2 (sulfatase 2)
- SYNJ2 (synaptojanin 2)
- PSD3 (pleckstrin and Sec7 domain containing 3)
- CDH11 (cadherin 11)
- OSMR (oncostatin M receptor)
- DCBLD2 (discoidin, CUB and LCCL domain containing 2)
- RPL12 (ribosomal protein L12)
- IFITM3 (interferon induced transmembrane protein 3)
- AMOTL1 (angiomotin like 1)
- SQSTM1 (sequestosome 1)
- PARP14 (poly(ADP-ribose) polymerase family member 14)
- RPL37 (ribosomal protein L37)
- PRSS23 (serine protease 23)
- SCD (stearoyl-CoA desaturase)
- RPS6KA3 (ribosomal protein S6 kinase A3)
- RPL30 (ribosomal protein L30)
- ITGA2 (integrin subunit alpha 2)
- RPL35A (ribosomal protein L35a)
- IFIT2 (interferon induced protein with tetratricopeptide repeats 2)
- HLA-B (major histocompatibility complex, class I, B)
- GRK5 (G protein-coupled receptor kinase 5)
- ERO1A (endoplasmic reticulum oxidoreductase 1 alpha)
- YBX1 (Y-box binding protein 1)
- ATP1B1 (ATPase Na+/K+ transporting subunit beta 1)
- MYH9 (myosin heavy chain 9)
- CMIP (c-Maf inducing protein)
- NHS (NHS actin remodeling regulator)
- RPS19 (ribosomal protein S19)
- HERC4 (HECT and RLD domain containing E3 ubiquitin protein ligase 4)
- IFIT3 (interferon induced protein with tetratricopeptide repeats 3)
- FRMD5 (FERM domain containing 5)
- TMSB10 (thymosin beta 10)
- DDX17 (DEAD-box helicase 17)
